# CRCGN017_MCF10A.TP53.M_24H:N06

Organism: Homo sapiens
Source: Harmonizome dataset Carcinogenome Chemical Perturbation Carcinogenicity Signatures
Set type: small molecule perturbation
Association: gene-small molecule perturbation associations by differential expression of gene following small molecule perturbation
Measurement: gene expression by L1000 assay

3,3'-dimethylbenzidine.2hcl 10.98 um perturbation at 24 h in MCF10A.TP53.M (Carcinogenome)

Increased expression (37):
SLC5A6, LGMN, LYN, ACAA1, ABHD6, SQOR, GATA3, HOXA10, RBP4, SPDEF, HLA-DMA, C5, ST3GAL5, CD302, KIT, ZNF589, TERT, STK10, SYK, SLC25A13, APOE, FAM174B, CCDC85B, MS4A4A, GSTM5,
PARK7, LIPC, TPO, USP14, LECT2, PHLPP1, ITIH2, ACSM5, CYP3A4, LILRA6, MBL2, PPM1A

Decreased expression (12):
- EXOSC4 (exosome component 4)
- ZDHHC6 (zDHHC palmitoyltransferase 6)
- CCNB2 (cyclin B2)
- NT5DC2 (5'-nucleotidase domain containing 2)
- TRIB3 (tribbles pseudokinase 3)
- AKT1 (AKT serine/threonine kinase 1)
- POLR2M (RNA polymerase II subunit M)
- FN3KRP (fructosamine 3 kinase related protein)
- ANKRD10 (ankyrin repeat domain 10)
- PPIE (peptidylprolyl isomerase E)
- PSMG1 (proteasome assembly chaperone 1)
- TXNDC5 (thioredoxin domain containing 5)
